GSE135983 0 V 1 DMBA MOUSE
Mus musculus, Enrichr library RummaGEO DrugPerturbations 2025

Study: GSE135983
Set type: genes differentially expressed after treatment with a drug or compound
Resource: https://rummageo.com/

Up-regulated or higher (7):
Sbsn, Slk, Itih3, Aqp5, Fam3d, Clec5a, Tcf15

Down-regulated or lower (8):
Rnf213, Fundc2, Drc11l, Lrrc69, Krt72, ZNF804B, Pttg1ip, Tprkb
